Gene set: GSE182680,GSE182683 5 V 4 DEXAMETHASONE HUMAN
Species: Homo sapiens
Database: Enrichr library RummaGEO DrugPerturbations 2025
Study: GSE182680, GSE182683
Set type: genes differentially expressed after treatment with a drug or compound
Resource: https://rummageo.com/

Up-regulated or higher (589):
SORL1, ENTPD4, C3orf18, TFPI, ATN1, ORAI2, LTB, TP53INP1, SRCAP, RNLS, TNFSF10, NLRC5, INSR, EZH2, MPZ, TRPC3, CCDC30, MAVS, NCOR2, ZNF827, SLC2A13, AFG2A, HCAR2, SCN7A, FBN1,
MIDEAS, OR52H1, PTPRD, TUSC3, NMNAT3, APOBEC3F, GUCY1A1, RIN3, ZNF8, PTPRU, SLC22A5, BMAL2, CACNA1A, LCP2, IQGAP2, FRK, POLE, FZD6, GAB3, GALNT6, KMT2D, PYHIN1, KCNC4, SH3BP2, TTR,
ZFHX3, USP20, ZCCHC14, SLC4A4, PPP1R3E, PTK2, KLLN, WNT8B, NOTCH2NLC, ICOSLG, CPT1A, HEMK1, NEDD4, TEX2, FLRT2, ATP1A4, MRNIP, ETS2, TSPAN14, KMT2C, SGCE, RASSF3, ZNF891, CBX5, RAB11FIP1,
DRAXIN, ERN1, TMEM26, DPF3, WDPCP, PITPNC1, USP36, PTGER4, SOAT2, MCC, EPB41L2, ACOT9, BCLAF3, PLPP5, PHLDA3, AARS1, ACOT11, SYNE1, ADAMTS1, FRMD5, ARHGEF12, CASP8, ABLIM1, ENC1, CDON,
AGO2, ASAP1, ARHGAP31, LZTS1, DDIT3, HELB, AGAP2, RSAD2, GPR153, ST3GAL1, PDE1B, P2RX4, MYBL1, XYLB, ANKRD52, TCIRG1, BAZ2A, VPS53, LAMB1, POM121, ADAMTS4, FASN, SLC18A2, KCNJ11, APOBEC3D,
RBM15, LY9, NEXN, CLIP1, ERVW-1, NLGN3, ARL17B, MED12L, CD28, MAST4, ERICH1, EML6, UBALD2, GNAO1, CLIP4, ARRB1, GPR161, KANK1, LMO2, NUP214, PRKCH, MTCL2, HEXIM1, TRIM56, MAN1A1,
SLC22A23, NSG1, IFNAR2, TRAF5, FMNL3, POU5F1, DENND2D, SORBS3, PTK2B, TSPYL5, JAKMIP1, NKAIN3, EPN2, POLH, WNK1, ZFP36L1, GASK1A, MYO1B, ZNF26, ZFC3H1, RND1, GAL3ST4, MYO5A, OAS2, PRKCB,
AGO3, NCR3LG1, SEC24D, GPRIN3, OPTN, TFAP2C, PNMA2, PLGLB1, SYNE2, RGPD5, VNN2, ZSCAN18, ETV6, BPTF, L2HGDH, SGK1, ADAM19, TET3, VASH2, ATXN7L1, HIVEP3, ANGPT1, PTGIS, CFH, ZNF718,
NLRP14, TAFA2, BCL2, GAB2, TMEM192, AACS, AFF2, ZBTB8B, NFAT5, PLEKHM1, RHOBTB1, CFLAR, S1PR1, CDPF1, EP400, TXNIP, SMARCC2, ACACB, NPIPB2, NFKB1, DIAPH1, ARSG, ATP10A, GBP5, BCAT1,
INKA2, RUNX1, OAS3, VAV3, FANCA, KANSL1, AAK1, LONRF2, FBXW8, MYD88, PARP14, STON2, USP35, SCN9A, TMEM164, MLYCD, SLFN13, TYRO3, ZNF677, TNFSF9, CASKIN2, CSPP1, JDP2, STAT5A, XBP1,
LONP1, SRRM2, VSIG4, FGL2, TMEM154, PAG1, VPS13B, POLR2J3, ZFHX2, HMBOX1, FAM241A, CHST12, WTIP, OR4F17, CD99, ASIC1, GCSAM, MAFB, TAF3, ARMH1, NPIPB13, GLIPR1, TTC39B, GIMAP6, GIMAP5,
ARHGEF3, RGPD1, PPP1R16B, TC2N, SOCS6, MFSD6, ADAMTSL3, CASP10, P4HB, PIK3R5, HLA-DQA1, HGSNAT, RIPOR2, NOPCHAP1, PLAUR, SIGLEC6, FLT4, PHACTR4, NFILZ, GJD3, CTSH, DPP4, EPSTI1, FOXRED2, ZMAT3,
UBAP1L, PRDM2, FAM228B, IL4R, XRRA1, SSTR2, ANKRD36, LPAR6, ADGRA3, CISH, APOBEC3C, DST, SPDYE10, MFHAS1, GNG2, CLCC1, ZNF556, OR5AS1, ZNF154, LSAMP, ZNF257, ATF7IP2, FLT1, POC1B, SCN8A,
TANK, RGPD2, CCDC136, ANKLE2, RNF157, NCOA6, GIMAP8, MDFIC, HYPK, RBMS2, KDM6B, SZT2, RSKR, MYO5B, WWP1, RPS6KA5, MPV17L, DENND10, YJEFN3, PRR29, RPS16, ZNF215, CMPK2, NIBAN3, ANKRD33B,
RDH10, CDRT4, NANOS1, DOCK5, ATXN1, DISP3, AFF3, IFNAR1, S1PR3, NID2, RASA3, INSYN2B, ZNF850, AMDHD1, VEGFC, ANO5, TRPM2, HSPA5, GIMAP1-GIMAP5, RUNX3, HIPK2, TCF23, PRSS21, PEX5L, ITPR1,
DLG5, C15orf40, TREML2, RASGRP3, PDLIM5, RETREG1, DCHS1, NPIPB5, BICD1, ARID1B, PITPNM2, EPAS1, ANKFN1, SNX19, ZNF66, ASXL2, FCMR, TFEC, MAP4K4, MARF1, CSF2RA, SYCP2, SPIDR, LENG8, GDF11,
GRK5, TMEM268, CCDC92, RNF144A, DMD, SOCS2, INTU, CREBBP, SYNE3, MAP3K12, NOVA1, MCF2L2, PCSK7, EEPD1, PMFBP1, FAM149A, SEC14L1, EXOC6B, UTRN, RCAN3, TOGARAM2, SETD1B, CLCN5, SSH1, ITGA1,
SPDYE16, ARGFX, MBD6, PHACTR3, TTLL3, ZNF70, CD302, STK10, AKNA, ADAM22, FAM227A, APBA2, COTL1, IFT172, HHIP, TRAPPC9, BRPF3, CNKSR3, NCAPG, BIN2, DUSP6, SEC31B, LIN28B, RNF213, DNAH17,
CRACD, BATF, ARAP2, TRAF3, IGFL4, CREB3L2, KLF10, TRRAP, MANSC1, SP140, FAXDC2, GBP1, OAS1, RND3, ANKH, TESC, SYT15B, PABPC1L, SCAF4, SLC9A1, ALS2, MORC4, IER5, CYP4V2, CNOT6,
MTNR1A, KIF21B, DENND1C, HMBS, GBP4, P2RX7, KAT6B, SMCR8, MIPOL1, ZNF587, NABP1, DGKA, OR10A2, LRRC37A3, DDB2, ST6GAL1, PRKCE, GUCY1B1, QRICH2, FGD6, LIF, SHISA2, RNASE12, PRRC2C, BMPR2,
GSC, CUX1, MKI67, KCNMB4, ANKRD44, DEPDC5, SPTBN2, PREX1, PCNX2, GSDMB, MACROD2, ANKRD11, ATP8B1, TNFSF8, ORAI1, FAM90A11, VPS37B, RPAP2, RASSF2, ABCA12, CTSK, WIPF1, DOCK9, OR14J1, TRIM22,
MLXIP, SLFN12L, VAMP1, TNRC18, PABIR3, CENATAC, ATXN2, PDE4DIP, HECTD4, NUGGC, LOC102724560, BHLHE40, TESPA1, XRCC2, KIAA1549, SLC4A8, RNF130, CACNG8, STAT4, ICOS, ATP11A, ZNF704, EPHB1, VSIR, PXDN,
ZNF418, ZNF445, ACD, MYO18B, ASTN2, WNK4, TAGAP, SLC27A1, CASTOR2, FUT6, NFATC2, BEST1, DHDDS, STARD9, SLC45A4, CASP2, PECAM1, C2CD3, ZNF814, AZIN2, SERINC5, HOOK3, USP48, HAVCR1, NPIPB3,
DNAH10, TSKS, KMT2A, TCF7L2, PIK3C2B, GPT2, TMEM106A, CD84, SLC35E3, GNPTAB, SLAMF6, NLGN4Y, GIMAP1, KIF1B

Down-regulated or lower (1268):
DEPDC1, MRPS18A, PSMA6, PPA1, THYN1, RPS7, IFT52, SEC23A, MAP2K4, PANX1, IFRD2, RSL1D1, CDHR1, SSRP1, ITM2C, GMFG, TBL1XR1, SIKE1, DDX54, DMAC1, DCK, TMEM256, RAP1GDS1, RPS3A, COX7C,
INSIG1, RPA3, RPN2, ACTR1B, NDUFV2, SPAG9, NDC1, PDHB, CKS1B, RSL24D1, LRRC59, IST1, PRKACB, TAPT1, THOC7, RHOT1, LOC112694756, PTAR1, DLAT, SEPTIN7, COG6, PPP4R2, LRRC40, CRABP1, COX7A2,
RBBP8, TASOR2, H2BC11, CD320, CRK, METAP2, PPME1, RPL7, ADPGK, PPP6R3, HLTF, RUFY1, RPN1, ZDHHC4, AP2M1, ANKRD27, FAM53B, CCNB1, RPS9, CDV3, ATP5MG, RNASE7, PRDX4, MKRN1, TBX20,
NAA50, PFKL, UTP25, UQCRC1, PELI1, UBR7, CENPH, NIPSNAP1, NDUFS5, UQCRB, XAB2, CDC27, ZNF121, LMAN1, UBE2E3, NRIP1, DTL, RESF1, LCK, BNIP3L, RNMT, CAMK4, VIM, RPL39, MCM3,
ZNF148, LGALS9, H2BC14, TMEM106B, MIS18BP1, CD1E, TRAPPC10, KPNA6, NDUFAB1, HSPA4, AFG3L2, POMP, EIF3K, BCAT2, CAND1, TLE4, PSMA7, ATG12, CD81, CENPV, EIF2S3, TSTD1, IQCB1, DAD1, RUVBL2,
PHF7, RPL12, JADE1, PKM, C6orf120, PNRC2, H3C13, ZNF273, LZIC, OAZ2, NUP58, PDCD10, MAD2L1BP, NDUFS4, SMAD5, OLA1, ATP5PB, FYTTD1, CCNA2, JUN, TRAF7, H1-0, AURKA, ATMIN, KIF18A,
NFATC4, LYST, SLC25A5, POLR1D, APBB1IP, ZNF367, ATP5F1C, RBMX, EID1, GALNT2, HAT1, DESI2, ZC3H15, ERAP2, RMI2, CPSF2, TTC7A, PRPS2, CCT8, PRELID3B, PXYLP1, ELOVL4, UBB, ITGA4, THEMIS,
RPS29, RPL18A, HINT1, EXOSC8, CZIB, CPXM1, DAZAP2, XRCC5, C14orf119, NUF2, SLC12A7, GALNT15, CCT2, NGRN, UBC, PLEKHG1, IL32, RAD23B, CEP57, CNOT8, EIF3L, PSMB3, ATP5F1E, PTTG1, HADHA,
VPS4B, UBE2J1, HSPA14, SDHD, P2RY1, BRIX1, NDUFB11, MUSK, GTF3A, ALG8, DDB1, KIF14, RRM1, PGAM4, EGLN2, NT5C3A, RPL10A, RAPGEF5, SND1, RPL32, RPLP0, ARMC6, NGLY1, HIF1A, GABPA,
YEATS4, SERP1, RUVBL1, PPM1H, COIL, CD2AP, GNA15, SHMT1, MSI2, CALM2, RAPGEF6, CHCHD2, RPL14, FRG1, PSME1, RPL9, ARRDC3, PCSK5, RPS20, XPO1, XPO4, ZNF24, ZDHHC20, NDUFC2, ADNP2,
PSMB4, FBXO34, MIA3, GPBP1, PRDX5, PDE3B, UQCC2, PCCB, IVNS1ABP, CYRIB, LDHA, GCFC2, C8orf88, RIOK3, BCKDHB, CSTF1, RPS27A, FEM1B, PLIN3, POT1, ARL6IP1, NUCKS1, PKP1, CCND3, ZNF644,
RRP1B, NDUFB4, TMCO1, BLTP3B, SLAIN1, ZNF22, CD3D, SSBP2, ESD, RLF, SACK1D, GID8, SLC25A15, ETF1, HMGCR, CD47, RRAGD, EMC8, RPL27, AQP3, NDUFAF4, MARCHF7, RTF2, KNSTRN, MRGBP,
PPP1CB, ZNF652, MXI1, LZTFL1, TRUB1, EIF4H, BRCA2, STS, PCMTD2, COX5B, CRLF3, SAYSD1, NUP93, MSMO1, TRIM44, RAD21, PRDM13, H3C7, HSBP1, CCNB2, SOD1, PCBP3, COXFA4, PPP1R2, LTAP1,
TTI1, NOL7, ARL5A, RPS3, NAE1, SRSF7, YWHAG, UQCRH, HDHD5, IP6K2, CFTR, PSMA1, TMEM203, H2AZ2, RSBN1, NRAS, GTF2B, ARHGAP5, RLIM, HNRNPDL, RBM27, RPL7L1, PSMD4, HSP90AB1, COPS4,
COX6B1, NME1, KTN1, RPL29, JTB, XRCC6, MTPN, UBA2, UBA3, ENTR1, POLGARF, KEAP1, SEC14L3, TSEN15, GBE1, SPG11, PRDX2, RPS13, MRPL3, KDM5B, CHMP1B, CTNNB1, MEX3C, COX7B, BNIP3,
GPN1, MRPL55, FKBP8, TIMP2, TUBA1A, RNF181, N4BP2L1, SNU13, PGM1, SELENOT, SERPINB9, NXT1, EML4, SLC35F2, SEPHS1, MRPS9, BROX, UBQLN1, PWP1, H3-3B, KIF2C, KLHL11, ITGB2, MDH1, DCTN4,
SDF4, MRPS26, FBXL5, GDI2, GOLPH3, TSSC4, TMSB4X, GUK1, RPS11, LSM5, CUL5, SCCPDH, TFDP2, YIF1B, VBP1, IER3IP1, PIH1D1, ABCA5, SEH1L, CAPZA2, SMARCC1, PSMA5, ARHGEF18, EPHB6, ZNF92,
LARP7, PRPF40A, CDKN1B, PGRMC1, PCGF5, CENPF, MYL6, DYNLL1, UBL4A, WASF3, SEPTIN6, GTF3C5, EXOSC10, CCT5, RPS15A, HDLBP, GLO1, CENPVL3, DDIT4, ADH5, CRYBG1, GNPDA1, DNAJB1, JAM3, ARF4,
MTREX, FTSJ1, IKZF1, RPS15, NDUFA2, AKR7A2, RPLP2, ARHGAP15, ZFAND5, ATP6V1A, MFAP4, ASF1A, SNRPB, HBS1L, TOMM70, ABI1, MORF4L2, WDR43, MTDH, EIF3G, RPL15, ESCO1, EIF2S1, EIF4B, KYAT3,
ABCB7, BCLAF1, GNL1, RPRD1A, MRPL47, VMA21, LYPLA1, MRTO4, EMB, S100A10, SP3, DNAJA2, HNRNPF, DHX9, GAS2, BNIP2, SLC71A1, TMSB10, MIS12, ANKRD10, GXYLT2, ELP2, C1QBP, SCRN1, GNPAT,
PMAIP1, MAGED1, PLPP1, MAGI1, CDC40, FBXW11, PSMC2, GCAT, NIPSNAP3A, JOSD1, BRK1, MRPL57, MRPS27, SKP1, ITM2A, NPR2, CBX3, ZEB2, SNRPE, DNAAF3, MRPL18, MMADHC, FSTL1, TM9SF2, H2BC21,
RCC1, CCNB1IP1, CYP2R1, COA3, FGFR1, RORB, PUDP, SF3B1, TUBB4B, MACO1, PSMD2, FAU, RHOC, COPB1, ARHGAP19, BSDC1, GNAI3, RPL7A, RPSA, CYCS, PDPK1, CD1B, FXYD2, SUPT4H1, TMED7,
HNRNPLL, TCF12, CSNK1G3, AKIRIN1, TXNDC12, RPS4X, SMARCA2, OGN, CANX, GOLM2, EIF6, NUDT11, CUL4A, TOP2A, TPX2, IRF2BP2, ABCD3, H2BC13, MANEA, CEP20, ECSIT, SLC39A9, HNRNPL, BARD1, FBXO33,
SALL2, NPC2, FECH, MYC, TMEM167B, CCT3, TCP1, WTAP, FOXN2, SLC4A7, TFAM, FBXO28, NDUFB5, FAM162A, PRMT5, TMEM167A, SNRPD2, WT1, NSA2, NUSAP1, TPGS2, GRPEL2, H1-3, POLDIP2, TMED10,
CAP1, ABCE1, GTF3C3, VPS35, ITFG1, TMEM183A, COX6A1, MAT2B, ITPRID2, SFXN1, PTP4A2, USP11, TIA1, ARIH1, EIF4G2, UQCR11, GATD3, API5, BID, FXYD6-FXYD2, CCT4, ARHGEF7, UBE2Q2, HMGN2, H4C15,
PSMA4, CEP70, CTCF, CXCR4, SAP18, PUF60, MATR3, PSMD10, PDIA3, APH1A, H2AC11, NCOA4, DEK, PSMD8, RBM3, MAGED2, PIMREG, EI24, CEBPZ, ABHD14B, SNX17, HLA-A, SAE1, TCEA1, WIPI2,
ARPP19, KPNA2, PPP2R5A, KIF20A, EIF3I, PPP6C, KDM1A, YME1L1, DVL1, BTN3A3, RPL21, RAN, SMIM30, BFAR, ZNF486, DDX56, LRR1, IDI1, PRMT1, SKIC3, OAZ1, PAIP1, ZEB1, RPS14, CLIC1,
HMGB1, IKZF2, S100A9, RUBCNL, RMND5A, VPS26B, CDK1, RAP2A, ANKRD28, SLC25A21, RAD18, PRDX1, ATP5MC3, MTHFD2, PHB2, IDH2, PDIA6, BCAP31, LMO4, IL7R, STK16, SUB1, CIAO2B, BCHE, UBL3,
KCTD20, TSR1, MTF2, CLNS1A, ZNF654, PSMB6, ZNF423, SERPINH1, SSBP1, CCNI, PWP2, ATP5F1A, EIF4E, ISG15, LTA4H, AKR1A1, ECI2, H2AZ1, CTDSPL2, TMX2, MAPRE1, ADD3, METTL18, IPO5, AASDHPPT,
TXNL4A, CIAO3, GRSF1, HOOK2, COMMD3, NUFIP1, USP21, CPSF3, SRPK2, GEMIN5, CD247, SP4, POLE3, HMGB2, ZNF107, PSMD14, EIF3F, STXBP3, FNDC3A, SELL, GMNN, CBFB, GFI1, RBM39, PRKCZ,
CSNK2A2, UBE2T, BLTP2, KIAA0586, ZNF627, EAF1, PMPCB, HSPH1, TK1, RCSD1, ALDH9A1, TMSB15B, VDAC1, CUTA, ATG13, CIAO2A, TOP2B, APIP, NACA, PTPN2, UXT, H2BC9, MIB1, CCT6A, JPT1,
RARS1, BCL2L1, MAN2C1, REPS1, SLC16A1, PAICS, MYNN, HDAC4, ZYG11B, RABGEF1, PFDN5, ACOT2, STK26, NEDD1, RHOA, H2BC4, PRDX3, SH2D1A, ERI2, COMMD2, POLR2K, NR3C1, USP22, SNAP23, HSDL1,
ASPM, POLR2H, VAMP7, STAG2, SINHCAF, UBE2E1, SLC9A7, IMPDH2, TMEM123, MKNK2, SMG8, NOP10, ATP11C, CDC23, UBE2D3, LNPK, HP1BP3, VARS1, UBA52, CSNK1A1, TMEM258, AGPS, ANAPC16, MLLT11, EIF3M,
COPS3, TRMT112, EIF4A1, BTN3A2, HAUS4, PANK3, TPI1, PAK1IP1, PTPRC, DHPS, ARL4A, PRMT3, MSH2, CHD7, RAI1, HNRNPA0, MIMS1, ALKBH5, EZR, GNAS, LAPTM4B, SVBP, NUCB2, RPL35A, ACSL4,
IL10RB, CRY1, C5orf15, DCAF12, VARS2, G3BP1, RNF19A, U2SURP, TAGLN2, ARPP21, ACTR3, RBMX2, MED12, DBN1, P4HA1, SF3B6, RPS21, ATRAID, NUP155, NHP2, SARNP, YWHAQ, GMEB2, NCKAP1, CDCA5,
RPL5, COG2, SLIT3, EEF1B2, ZNF639, CEBPG, EAPP, TMEM50A, SLBP, APOL3, MND1, CHST2, SQLE, ELF2, CORO1C, NBAS, CENPN, TTK, CCNC, PTPRU, TMEM230, AP2S1, GMFB, HSPA6, UBE2C,
UHRF1, SUMO2, ATP5PD, MPG, BUB1, ALKBH7, COX4I1, TCERG1, WDR36, CEP350, VOPP1, HIGD1A, RPS5, SNX4, RPS19, ADA, SCAMP1, CCR9, ALDH6A1, ACSL3, SNX5, RBM34, UQCRFS1, MED6, ABHD10,
MARCHF6, TMEM59, MRPS21, ADAR, EEF1E1, ZNF358, VAPA, CSDE1, OSER1, MICU2, ENOPH1, CCNY, DDOST, RDX, IARS2, NEK4, CDK17, SET, IPO7, BTBD1, GDE1, BCL2L13, B3GNT2, ZNF714, SLC39A6,
CFAP298, UAP1, EIF2S2, KIF15, EIF2A, MAZ, DCAF6, PLCH1, AIF1, HMGN4, SENP6, PALS2, METTL5, CD164, SFTPA2, RPL23, PEX19, NDC80, SLC39A10, PRPF6, NUP133, COX5A, BTF3L4, RNF141, FAF2,
TGDS, MRPL9, PTDSS1, BZW1, CWC15, KLHL15, DHFR, CARD16, FOCAD, RAB3GAP1, CAPZA1, RPL36A, MGAT4A, MRPS35, FAM107B, CYP1B1, RYK, TRAPPC8, ATP5MF, SLC25A17, SELENOF, H2BC3, SERINC1, ZNF608, PPM1G,
ATP5PO, WDR33, RFC3, PPP2R5C, RPL23A, MRPS7, MOB1A, SERF2, UBE2D2, ECT2, VTA1, ILF2, C1GALT1, B2M, SLC6A20, RPL38, POLR1F, POLR2C, ZSWIM6, DYNC1I2, ZNF518A, CRBN, RTCB, ZFP1, CCNDBP1,
PPP2CA, DEPDC1B, ALDOC, CMTR2, TNFRSF21, UBAC2, CKS2, UQCRC2, PLAG1, EIF3J, IGBP1, LRIF1, CNBP, DYNC1LI1, CLIC4, ATP5F1B, RPS10, DENND1B, SUMF2, CFAP97, SERBP1, NUP54, RPL18, CAPRIN1, KATNBL1,
MALSU1, PPCS, RANBP1, LDLR, UFL1, TIPRL, PAXX, BICD2, CRB1, TMX3, RCAN2, TMEM9, QTGAL, GRID1, ARTN, RBFA, RNPEP, SHQ1, GTPBP4, BLM, ZNF410, RPL35, H2BC5, ATXN1L, SMAD4,
GOLIM4, RBX1, SARS2, CD1C, RFTN1, CDCA4, TCEAL9, ZBTB44, NAPG, TMEM97, EIF3E, RPL37A, TEAD1, FBXL3, GAS7, MTCH2, TNFAIP3, MYH10, CHURC1, UQCRQ, COPS2, UBL7, ZMYND8, MRPL30, NPM1,
SKA1, SRPK1, POFUT1, DUT, KARS1, MZT1, THOP1, TNIP1, DUSP2, PDCD2, EPRS1, MED4, PCDHB11, NREP, ATP6V1E1, COPS8, SLC41A3, PIBF1, XRN2, FOS, TMBIM6, TUBB6, LSM3, DYM, PPIA,
DDX24, DNAJC15, WDR46, SDHA, MCM7, EDF1, ATL2, BZW2, MPC2, VAMP3, HMGA1, NSMCE1, MRPS31, PELI2, RPS8, USP25, ING4, HACD3, TKT, CHD1, KIF16B, CSE1L, BUB1B, TOMM20, CEP170,
CPNE1, ARPC3, PHF5A, RICTOR, PARK7, VDAC2, SHISA5, SLC25A3, ERH, PSMA2, CHRNA3, PTTG1IP, RNASEH2B, PRPSAP2, EPHX2, BORA, ZC3H11A, CHI3L2, PSMG2, IDH3A, PRC1, VPS51, TOMM7, TDP1, NARS1,
EIF3D, DLGAP5, SLC41A1, MOAP1, HSD17B11, CLPTM1L, CTBP1, CIAPIN1, CEP76, NRN1, HBP1, CDC20, SH3BGRL, MYL12A, PRNP, TMCO4, FBL, TXNRD3, BCAS2, ENSA, NDUFA5, HSD17B12, EIF5AL1, PDCL, RNASE3,
DARS1, ICAM3, LIN7C, RSBN1L, NEK7, HMMR, ERAP1, NIPSNAP2, RAB33B, SOX4, DLGAP3, TIMM17A, HOMER1, PSMC4, CDKN2C, SNAP47, NAXD, PRIM2, NUDT21, ATP6V0B, CXCL3, SMPD3, DKC1, PIP4K2B, HNRNPK,
LDHB, RPL34, SNRNP40, GNL3, FBXO7, METTL9, SNRK, ABHD17B, QARS1, ZNF280D, VPS72, USP5, LANCL1, PSTPIP2, BUB3, ST8SIA4, KIF20B, TUFM, ZFP91, CASD1, PNRC1, CCT7, PRIM1, USP1, ANP32A,
H2BC26, EIF2D, KLHDC2, PSMB8, NETO2, WRNIP1, CCDC43, BOP1, SF3B2, UBE2L3, DCPH1, PER3, FYB1, METAP1, OXCT1, LETM1, IRAG2, THAP12
